CDK10 knockdown 96h PC3
Homo sapiens, Enrichr library L1000 Kinase and GPCR Perturbations

Set type: genes differentially expressed after knockdown, knockout, mutation or overexpression of the named gene
Resource: https://clue.io/

Up-regulated or higher (300):
ABCD1, ABCG1, ACTN2, ADGRF1, ADRA2C, AIPL1, ALX3, ANGPTL8, APIP, APOA2, AQR, ARFGEF1, ARHGAP26, ARHGEF3, ARID5B, ARSD, ASCC1, ASCC2, ATP1B4, ATP2A1, ATP2B2, ATXN3, BCL2A1, BCL2L2, BCL9,
BIN3-IT1, BLVRA, BPHL, C22orf46P, CACNA1S, CACNG2, CACNG5, CADM1, CAMK1G, CAPN3, CARD14, CASP10, CASP5, CAT, CBLIF, CBY1, CCT8, CD14, CD2BP2, CDC42EP4, CDKN2B, CELA3B, CENPB, CEP290, CERS6,
CHN1, CHRNA1, CHRNG, CKLF, CLDN16, CLDN4, CNGA1, COA1, COMMD4, CPT2, CR1, CRBN, CRHR1, CSF1R, CSF2RA, CSNK1G3, CST2, CTSE, CXCR6, CXXC4, CYP2D6, DAXX, DEDD, DGCR11, DKK2,
DLG4, DLGAP2, DMPK, DSTYK, DUS2, ECEL1, ELAC2, ELF5, ELK1, ELSPBP1, ERCC5, ETAA1, ETV4, FAM149A, FANCF, FARP2, FOXH1, FSTL4, FURIN, GAS1, GBP2, GKN1, GLRA2, GLRX, GOLGA6A,
GPC1, GPR107, GPR75, GRB10, GRK6, GUCY1A1, GYS2, H2AC8, H2BC13, H4C8, HACL2, HAUS6, HCG26, HCN4, HEMK1, HIVEP1, HSD17B1, HSD17B14, IGFBP2, IL15RA, IL21, IL23A, IL36A, ING4, INHBB,
INSIG1, INTS14, IQSEC3, ISG20, ITGAX, ITGB2, ITGB6, JAK2, JRK, KANK1, KCNA4, KCNAB3, KCNJ5, KDM4C, KLHL24, KPNA1, KRT24, LARP7, LGALS8, LGALS9, LINC02249, LIPA, LOC100294145, LOC100506571, LOC729164,
LOC92249, LPIN1, LRCH1, LRIF1, MAMLD1, MANEA, MAP2K5, MAP3K13, MAPKAPK5-AS1, MARF1, MATN1, MEGF8, MINK1, MMP27, MRPL19, MRPL4, MYF5, MYOM2, NCOA3, NFATC3, NGB, NIPAL3, NIPSNAP1, NIT2, NPFF,
NPY4R, NPY6RP, OCLN, OLFM1, OPCML, OR3A2, OR3A3, P4HB, PAFAH2, PAK5, PATJ, PCBD1, PDC, PDCD6, PDE4DIP, PDE6H, PDGFB, PDK1, PGM1, PHEX, PIN4, PITX3, PLK1, POLH, POLR2F,
PON1, POPDC2, PPARA, PPIL2, PPWD1, PRKAA1, PRKAA2, PRSS23, PSCA, PSD, PXDC1, PYGL, QSER1, RAP1GAP, RAPGEF3, RARB, RBBP9, RC3H2, RECQL5, REPS1, RIPK1, RIT1, RNF208, RNF25, RNLS,
RNPEPL1, RP2, RPS6, RRAS, RWDD2A, SIK2, SKIC3, SLAMF8, SLC13A4, SLC19A4P, SLC22A3, SLC25A10, SLC25A16, SLC2A4, SLC30A4, SLCO5A1, SND1, SNORA21, SNX1, SNX2, SOCS1, SOCS7, ST20, ST6GALNAC2, ST8SIA5,
STAT2, STK10, STOML1, STXBP5L, SUPT6H, SUSD4, SYNGR1, TASP1, TBC1D30, TCAP, TFAP2A, TFPI, TGM4, TINF2, TMEM161A, TNFRSF14, TRA2A, TRAPPC11, TRAPPC6A, TRIM2, TRIM29, TRMO, TRMT44, TRPV5, TSPYL5,
TTC23, TULP1, UBA5, UCP3, UFL1, UGT2B15, USP3, VAMP1, WDR44, WWP2, ZBTB48, ZFAND6, ZMYM2, ZNF140, ZNF148, ZNF277, ZNF430, ZNF480, ZNF518A, ZNF613, ZNF696, ZNF701, ZNF711, ZNF76, ZNHIT1

Down-regulated or lower (300):
TUBA1C PLK4 HTR1D KDSR COG5 POLA1 IRS4 ZNF528 CDY1 HNRNPD COPB2 LORICRIN WDR25 AK1 DDX17 TEDC2 HJURP CT55 MLLT10 CARS2 TNR RPS3 RAB3GAP2 ARHGAP11A ISCA1
NPEPL1 GGA2 CFAP45 TAS2R14 LYN ARSF TUBA8 CLCN4 SERGEF TRAIP PTCH2 CEP97 TRPM3 KRT10 OR2F1 H2BC3 LSM1 GET3 RAD51C S100A7 RUVBL2 GART STK25 RNH1 THYN1
PHF7 ATP5PO CCDC86 ZNF443 KRTAP5-8 HRC ACHE CLIC4 RDH8 TMCO1 RBM4 HTR1B AKIRIN2-AS1 FIS1 TSSK2 PSME3IP1 LOC100131532 RUNX2 HNRNPU KDM4B DNAJC11 RITA1 CD302 FOXL1 CTDSPL
PRDM9 EXOSC2 RPL30 ZNF484 CABIN1 CSF2 ATP13A2 PSG11 DMAC2 NDUFA2 IL13 PSMC5 CHRNB3 SEC14L4 APOBEC3B BMPR1B TUBA1B ZMYND8 GPR135 LMF2 MRPS18C MLEC OR7C1 TYMS FKRP
CCT6A MYNN HEATR1 RRP1B PAFAH1B3 GFRA3 KLK15 FRS3 PPEF2 MAGT1 SLC30A1 CTLA4 RAC2 TMEM9B ANXA9 ANAPC1 COA7 KCNC2 UBE2D2 PHKA1 LGMN TTLL5 BPY2 CNBP LOC647070
PAX5 PRKACG MMP20 TRIM48 SNAPC4 FOXD2 TPT1 ENOPH1 PIMREG KRTAP2-4 ORAI2 PSMB1 GRM7 PNMA8A PAM16 SUPT5H ASNSD1 PARP1 FBP2 ANKMY1 NUP62 PIDD1 SCAMP4 RASSF8 C6orf47
RAE1 EHMT1 NXT1 GRIA4 TRBV10-2 CFAP43 ERI3 LHCGR XPO1 DPF2 NPHP1 PPP4R2 SLC35H1 DNAH3 GEMIN7 CTDNEP1 CENPI TMOD2 HNRNPA0 ZNF207 LRFN4 FER ZNF8 SLC6A13 GYPA
EPHA5 PSTPIP1 PEX16 NFYA RNF40 CDX4 LOC100093698 SNTB2 ALPI SLC30A5 CASKIN2 RHOT1 NIN RPS19 SLC75A1 G3BP2 LPAL2 ZP2 PCDHGA1 PDCD2 GRN ARHGEF2 KRT37 AIFM1 S100A6
SRM KPNB1 ZC2HC1C BCCIP GYPE HCRT PRM1 GLRB ZNF174 EDN1 REV1 DSCC1 RPL3L BARX2 RHOBTB2 BTRC STUB1 TACO1 ADAMTS2 NFKB1 CIITA PIGR RPL9 ATP6V0C CATSPERZ
SMYD5 GPR153 EFCAB6 GNGT1 SP2 TBX4 RPLP0 DGKE CEP72 CFAP410 GAD2 RUNX1 PNLIPRP2 MSL3 PPA2 LOC100127972 GSK3A PCDHB1 ABCD3 DNAI7 DTX2P1-UPK3BP1-PMS2P11 ACTL7A ATAD5 PIWIL2 BAZ1B
SEC22A ODF1 DCUN1D4 BIRC5 N4BP2L1 IBA57 PDPR KLHL1 DUSP11 MYH13 NEK2 RUVBL1 MTMR8 IPO4 CDKAL1 FIRRM TBX10 NUP85 CCDC30 ZSCAN5A ARHGEF38 IARS2 RUNDC3A MRPL20 PSMB2
RPS4X PDCD10 H3-3B CDC25A SLC24A2 SLC12A4 AP3M2 RNPS1 CCDC33 GDNF CCNB1 ALOXE3 LYZL6 PTOV1 CFAP70 NSD2 FAM110D CEACAM4 MRPS7 SCLY FOXN2 LCN1 KRTAP1-3 NPHP4 CFTR
